ATM (DataSet_01_219)
Homo sapiens, KnockTF

Method: differential expression after knockdown or knockout of a transcription factor or cofactor; direction is not given

Most changed genes, in the source's order (500):
CYBA, RARRES1, CCND2, IGFBP3, S100A7, S100A4, MSLN, S100P, SERPINB2, AKR1C3, ALDH3A1, AKR1B10, SERPINA3, MMP1, FST, MGP, CYP1B1, LCN2, TCN1, KYNU, GJA1, KRT6C, CFB, AKR1B15, DEFB1,
IL1B, PSCA, COX7A1, WFDC21P, FBN2, PAPPA, CXXC5, PLCH2, EPDR1, LMTK3, IFITM3, ANPEP, TENT5A, CD70, KRT15, MUC1, S100A8, FABP4, CA9, DPYSL3, MARCKSL1, PI3, ITGB2, NCCRP1, CFD,
FTH1, SLC2A6, MTAP, RAB38, BCAT1, CRABP2, ERAP2, NXN, LCP1, BAIAP2L2, NME4, RTTN, GBP2, S100A9, LAPTM4B, CLIC3, DLL1, IL6, CYGB, SNCA, CNTNAP2, SERPINE2, GNE, IGFBP7, TUBB6,
BGN, PDK4, SLC35E3, KRT14, ATP5MK, FGFBP1, MAOA, FEZ1, CLDN1, KRTCAP3, PRSS3, LXN, LEMD1, ATP6V0E2, PDZK1IP1, SNAI2, DKK3, ECH1, ACSL1, EPHX1, MT1G, CD14, DBNDD1, STC1, CHCHD10,
AZGP1, IL13RA2, ABCC2, LYPD3, CPVL, GDF15, BAMBI, CYP24A1, IRX5, IMPA2, TNFRSF11B, NQO1, NMB, AKR1C4, PCED1B, KLK5, NAMPT, KRT6A, TNS3, F2RL1, CTXN1, ELF3, ARL14, SLC35G2, THBS1,
RFTN1, COBL, HTATIP2, NINJ1, CSGALNACT1, CCL20, NUPR1, ANKRD33, CALB2, RBM47, CHURC1, TFPI2, ZBED2, DENND2D, RPL28, GSE1, SQSTM1, TNFSF9, SPARC, ASS1, CLCA2, RGS2, TXNIP, FKBP11, SLPI,
AXL, DKK1, PINK1, CITED2, ECHDC3, NCOA7, FXYD3, FLI1, VASN, CA2, TNFAIP2, PRSS23, PNLIPRP3, WNT7A, ATP6V1B1, CYP4X1, TNFRSF6B, RAB26, NAT14, ABCC3, AKR1B1, RPS23, SRGN, CTSD, HS3ST2,
FBXL16, NOTCH3, GADD45A, TRIM2, FERMT1, SEL1L3, MMP10, NIBAN1, SH2B3, LPL, ARID5B, PLXDC2, LOC644936, MAMDC2, TRIB2, MAFB, TRNP1, LAGE3, RAP1GAP, HOXA9, CYBRD1, PGD, GLS, OSGIN2, UBE2D4,
ROS1, PLCXD3, SOCS2, CSF3, TSPAN5, DECR2, TJP3, HAS3, ARHGAP22, TCEAL9, CXADR, NIPSNAP1, TMEM45A, CTSH, LIMA1, LIMCH1, ABCB6, KRT80, CLDN8, GCHFR, TSKU, CD163L1, GDPD3, PADI4, D2HGDH,
RERG, PLAU, TMEM42, SOX7, SCARNA9, SNCAIP, BTG1, LPAR1, ISG15, GPX2, TLR1, FBP1, LY6E, FAT2, TMEM139, SPRR1A, GSTK1, THY1, AFAP1L2, MT1X, LRP3, FBXO32, KRT5, CCN1, ZNF428,
GLRB, PCSK9, LPXN, IL24, QPCT, TMT1A, CYP27B1, ANXA8L1, TAGLN3, XRN2, NRCAM, FAM234A, CXCL8, PTGS2, TPST1, YPEL3, SHROOM3, GNA15, AKR1C2, IRF6, HOXA5, FGF2, LGALS7B, DDIT4L, ARK2C,
NME3, CST6, SEMA6A, BNIP3L, GPNMB, MTSS1, SLC16A5, MFSD1, HMGCS2, H1-2, CEMIP2, TMEM187, MANSC1, GCNT3, BSPRY, PCOLCE2, TBL1X, AKAP12, PLAC8, MYEOV, KRT6B, TEAD2, NR4A2, SPOCK1, S100A2,
PABPC1L, TRAPPC6A, MGST2, NHERF1, CIBAR1, PTK6, PROCR, IRX3, TMEM156, DCBLD2, PLPP2, DECR1, WNT5A, HES4, GSDME, RPS6KA4, MSRB2, COL17A1, CDKN2A, ALDH5A1, STC2, GALNT5, TGFA, LOX, CREG1,
INPP5D, HBP1, LOC147804, F12, CDC42EP4, SLITRK6, NUP210, ZFPM1, CSRP2, CKLF, ACKR3, CYP1A1, CEACAM6, CTNNAL1, IL1A, CCN6, RIN2, PROM2, CNFN, VGF, PDGFC, FAP, OXR1, TM7SF2, TPX2,
HS6ST2, SLC25A37, BCL6, GLRX, PIR, TMC4, FRMD4A, SYK, STMN3, MT1F, ANGPT1, CARD10, SERPINB4, TPST2, NPEPL1, SLC2A3, SERPINB1, SEMA3C, CELSR3, ACAA2, JAG1, PAM, CYB5A, HCLS1, POGLUT3,
IL20RB, SLC26A2, RNF24, EXT1, AGR2, TRMT6, CMTM7, SLC31A2, PCSK5, SLC16A4, TTYH3, ATOSA, ALDH3A2, HS3ST1, P3H2, TBC1D2, GLB1L2, ACOX2, TRAM2, KLHL24, CTNNBL1, UBR5, PKP1, BAG2, MMP9,
SOD2, DNAL4, UAP1, SNRPN, BCO1, TRIB1, IFNGR1, AIF1L, COL8A1, PLAAT4, BCKDHA, DIO2, GSPT2, TST, DUSP5, CNKSR3, SPHK1, CRIP1, ZSCAN31, CEACAM1, NOX5, TMEM205, PON2, C1QTNF1, IL17C,
EVPL, TMC6, GCLC, CAT, ADGRF1, KIF13B, SNRPB2, LOC100216001, PTGES, NXT1, ANXA8, IDH2, TINAGL1, SERPINB13, SCOC, SHROOM2, ZNF581, APRT, FJX1, NECTIN3, CLDN7, BIN1, LPAR3, FOXD1, MAP1LC3B,
E2F2, TMEM179B, ZC3H12A, KCTD20, DPP7, LOC93622, MFGE8, MXD4, RAI14, SIX5, TUBB2A, CES1, RHBDF1, TRAP1, SLC44A3, MAPK3, MSRB1, IDH1, TSTD1, PTOV1, RDH10, NLRP3, ZDHHC4, ELL2, PRSS2,
SERPINH1, SIPA1L2, NUCB1, ART3, ITM2C, RPL13A, HTRA1, CTSO, PCMTD1, CHDH, UCA1, ENTPD3, LOC388588, HSPA1B, ZFP90, PPP1R9A, RNASE7, SGK1, KCTD12, LIPA, RRM2B, SLC33A2, COL4A1, H2AC19, ETS2
